Gene set: APOBEC3H
Species: Homo sapiens
Database: Harmonizome dataset CM4AI KOLF21J CRISPRi Gene Perturbation Atlas
Set type: gene perturbation
Association: gene-gene perturbation associations by differential expression of gene A following perturbation of gene B
Measurement: gene expression by RNA-seq

Increased expression (216):
TSPAN1, TMEM217, LTA, DLK1, PCDHGC5, ZNF556, ABCB11, ADAMTSL5, UBE2U, COX8C, SLC39A5, GPR83, GIMAP4, LRRC72, ADAD2, GRIA2, SSMEM1, TYRP1, CRX, LTF, ANKK1, TSSK1B, ANXA2R, HRG, SCIN,
CCDC87, GCSAM, HTR3D, THEMIS, SPACA5, RSPH1, CAPS, TRPC5OS, ATOH7, GNG13, MLANA, UGT2A1, PLK5, OR2J2, GJB4, AWAT1, HTR6, RASL10A, MYBPHL, CD274, UPK3A, SIX3, PLVAP, CATSPERT, PTP4A1,
KLF14, TMEM229A, FOXD1, DTHD1, MTNR1B, PTPRH, ANXA13, ASB15, SLC6A7, SLC5A7, TAS1R2, OR2D2, MRPL53, SIRPB2, RIMBP2, GRXCR2, OOSP1, S100B, PON1, MAGEA2, PPBP, SLC16A11, HEATR9, MYH13, FBXL8,
OR52H1, VWA5B2, PSAPL1, ICAM4, DNTT, TBX1, KLK4, ZNF596, KLK12, CBLIF, IL1A, SUSD2, KCNN4, LYL1, EVPLL, MAB21L2, SLC6A13, SLC11A1, SULT2A1, SMIM38, FAM163A, TIGD3, CALR3, CLXN, MAJIN,
LRRC24, GOLGA8R, SRD5A2, TRIML1, SLC18A1, CFAP157, OTP, PLA2G2C, TSPAN19, MOS, BNIP5, CD28, BCL2L15, GPR62, DLX1, SLC17A8, LCN1, NOX1, PTGIR, PRR15L, EPX, SPIC, DNAAF1, PXT1, CHRM4,
STMN4, ASB11, CACNA2D4, ANKRD2, FOXN4, MSLN, PTPN7, XCR1, ZPLD1, SMLR1, TBC1D3B, SIM1, ABHD1, KMO, H2AL3, CRYBB2, SMIM36, KCNS1, NECTIN4, ERVW-1, PCDHGB2, GP1BA, OR3A1, CEACAM16, PRSS50,
PRSS57, ZG16, OR10H1, ZMYND15, RORC, CCDC121, CCDC177, RAB36, MASP1, CHST2, FAM43A, LCA5L, HMOX2, DMXL2, C9orf153, TRANK1, TTPA, ACTR3C, SCT, FAM222A, FGF23, IDH1, SYT7, LARS1, PLEKHA1,
JAZF1, CALCOCO1, MRS2, CFP, ZNF654, RNF157, STMN2, UNC13B, KCNH8, ZNF404, OPN3, SLC35G5, ASAP1, UMOD, ZNF804B, VDR, NFATC2, RUVBL1, SLC14A2, PRODH, CCNG2, IFT70A, ZNF189, SLC4A5, DHX33,
PPP1R37, KANTR, IGSF21, SMOX, SENP5, TAF5, ETF1, SLC9B1, PANK3, PARN, CSGALNACT2, CCDC85C, GALNT11, TAB3, YY2, RSPO4

Decreased expression (109):
LIME1, PCDHA1, RNF222, RUNX3, RPL3L, GOLGA6L10, KYNU, ZBTB45, MUC6, HHEX, TBC1D26, KCNRG, IZUMO4, RGPD1, IL12A, CDHR4, CMPK2, MAPK8IP2, TPPP, STAP1, CLCF1, CTSF, FER1L6, ARHGAP36, CORIN,
LBHD1, CCDC13, PROC, RBM44, CES4A, ACP7, HPGDS, CFAP45, CAGE1, NPFFR1, AXDND1, LAMB4, ITGBL1, FAM43B, ITPK1, ALDH1A2, DIS3L2, EDNRA, SHFL, TNFAIP1, ADPRHL1, WWP1, SBF2, MEI4, RGMA,
DUSP13B, CDCA4, AGBL1, PIWIL2, MAML3, ZNF613, FPGS, ELF3, OGN, ALDH16A1, CDC73, ATP9A, CERS1, CSRP1, PHC3, RNF125, DENND4A, MCF2, LGR6, PPM1H, PSORS1C2, VSTM2B, BCAN, ZC3H6, RBM19,
AUP1, MEX3C, VPS37D, LHX4, FAM110C, ELAPOR2, SLCO4A1, ALG5, STARD3, C11orf86, MDGA1, ABCA3, ZNF431, ATP5MC3, PSMB3, ELMOD3, BRAT1, OXR1, FRMD6, NUBPL, HSCB, ZDHHC3, FAM219B, NPAT, CLNS1A,
ZBTB5, SPPL2A, DOK5, USP11, DERA, PACRGL, COIL, ZUP1, LUC7L
